# Aiolos_NULL MUTATION_GDS3473_572_mouse_Bone marrow pre-BII cells

Organism: Mus musculus (genes given as human orthologs)
Source: Harmonizome dataset GEO Signatures of Differentially Expressed Genes for Gene Perturbations
Set type: gene perturbation
Association: gene-gene associations by differential expression of gene A following perturbation of gene B
Measurement: gene expression by microarray

Increased expression (244):
ABCA2, ABCB11, ABCC1, ABHD4, ABHD6, ACTR1B, ADGRB1, ADGRG1, AJUBA, ANKH, ANLN, AP3D1, APBB1, AQP1, AQP8, ARID3A, ASS1, ATP6V0A4, ATP6V1A, BASP1, BLOC1S6, BMP10, BRCC3, BST1, CA1,
CA2, CACNG1, CAMKK1, CARD14, CARM1, CARMIL1, CASK, CAVIN1, CCDC137, CD244, CD96, CDC42EP1, CDH2, CENPH, CHRNA6, CLCNKA, CLDN9, CLEC16A, CMTM3, CNTN4, COX6B2, CROT, CRYZL1, CSF2, CSF2RB,
CTDNEP1, CTNNBIP1, CTSE, CTSG, CWH43, CXCR4, CYB5R5, CYP7B1, CYSLTR1, DBNDD2, DBP, DCAF13, DDIT4, DEAF1, DGAT1, DNTTIP1, DOLK, DSCAML1, ELAVL1, ENKD1, EPPK1, EPX, ERMAP, F13A1, F5,
FBXO32, FES, FGF12, FLOT1, FTSJ1, FZD9, GAB1, GADD45B, GALC, GATM, GBA2, GCLC, GJC2, GMPPB, GNG10, GPS1, GRAMD4, GSR, GTPBP1, GUCA1A, HACD1, HAT1, HES3, HNRNPLL, HPX,
HSPG2, IFI44, IFT140, IGDCC4, IGFBP1, IGSF9, INPPL1, IPO7, ITIH5, ITM2C, KCNH1, KIF16B, KIFC2, LEF1, LGR5, LIMS1, LMO2, MAGEB1, MAGI3, MECR, MEF2A, MEOX1, MLF2, MLLT10, MMD,
MPEG1, MPO, MRI1, MRPL37, MYH2, NFATC2, NICN1, NODAL, NPFFR2, NRROS, NT5DC3, OAS2, OBP2B, OR10J5, OR5P3, OSGIN2, PAPOLA, PAQR7, PARD6G, PARP8, PCSK7, PCYT2, PDE2A, PDE6G, PER3,
PEX5L, PEX7, PFDN2, PFN2, PHF20, PHYHIPL, PIK3C2G, PIP4P2, PLA2G1B, PLD4, POLL, PREP, PRG2, PRMT1, PTPN2, PTRH1, RAB12, RAB2A, RAB3B, RAMP1, RAP1GAP, RAP1GDS1, RASA4, RCC1, REM2,
RFX3, RGS8, RHAG, RILPL2, RNF38, RPE, RPL3L, RSPH1, SARAF, SASH1, SCAP, SCIN, SDC1, SERPINB11, SERPINF1, SGO1, SH2D3C, SIPA1L2, SIT1, SLAMF9, SLC46A1, SLC66A3, SLCO5A1, SNAI3, SOCS2,
SOST, SOX21, SPINT2, SPN, SPP1, SPSB3, SSBP2, STMN3, STX1A, SULT2B1, TECTA, TEK, TESMIN, THRB, TIMP1, TMC2, TMCC2, TMEM167A, TMEM205, TMEM229B, TMPRSS15, TMPRSS3, TNFRSF14, TNFRSF19, TPD52,
TREM1, TRIM11, TRIM25, TSPAN15, TSPAN2, TSPAN31, TTC23, UBE2J2, VDAC2, VEGFC, VPREB1, VWA1, WDR20, WNT10A, YIPF1, ZMYM4, ZNF428, ZNF474, ZNF616

Decreased expression (235):
A4GALT, ABCD1, ACAA2, AFG2A, AP3B1, ARHGEF3, ARID3B, ARL5A, AURKB, BANP, BAX, BEAN1, BIRC5, BNIP1, BRCA2, BRWD1, CACNA1D, CAP1, CAPG, CASP1, CAV2, CCDC86, CCND1, CD1D, CD2,
CDC26, CDK11A, CDK2AP2, CDV3, CEL, CENPA, CEP290, CEP57L1, CEP89, CETN2, CHAD, CHMP2A, CHRM4, CHST15, CHST2, CKS2, CLDN23, CNOT12, COQ7, CPNE2, CREB3L4, CRIP1, CRYGD, CSHL1, CWC22,
CXCL6, CYP4F2, DCK, DCTN2, DDHD2, DDX3Y, DENND6A, DHX40, DLK2, DMAC1, DNAH11, DTX1, EGFL6, EMID1, EPHB6, ESD, EVL, FAABTP, FAIM, FBXO11, FGF6, FIGLA, FNBP4, FOS, FPGS,
GABARAPL1, GBP4, GLIS1, GLRX3, GNB1, GPR83, GRHPR, GRIA2, GSK3A, GSK3B, GSTP1, GTF2F2, GTPBP2, H1-2, H2AC25, H2BC10, H2BC5, HDHD3, HEXB, HEYL, HINT1, HLX, HMGB2, HSP90AA1, HSPA2,
HSPA8, HSPH1, HYAL3, ID3, IFI30, IFNAR2, IL21R, IL2RG, INTS4, ITGA6, JAK1, JUN, JUND, KIF22, KLF2, KLF4, KLF9, KLHL22, KMO, KRAS, KRR1, KRT14, LGALSL, LHCGR, LIME1,
LIPC, LSM14B, LSM5, LTB, LTK, LXN, MACROD1, MAFK, MARCHF2, MATN3, MDM4, MEOX2, METAP1, METTL23, MLX, MRPL48, MRPS18C, MTA3, MTIF2, NKX2-1, NME2, NMT1, NRDE2, NSMCE1, NUDT7,
OAT, OXTR, PARG, PARP6, PBK, PDE4B, PDLIM2, PFDN1, PHOSPHO2, PIGA, PIK3C3, PIM1, PITPNM1, PKD2, PKIG, PLA2G10, PLXDC1, POR, PPP2R2D, PRKRA, PRXL2A, PSMD8, PSTPIP1, RAB3IP, RALY,
RASA3, RDM1, RELN, RGS10, RHOB, RIOK3, RIPK3, RNF103, RPS21, RWDD2B, S100A10, S100A6, SAP18, SCG5, SCPEP1, SCX, SEC14L2, SGCG, SGK1, SHCBP1, SLC1A5, SLFN13, SNRPB, SNRPD1, SOCS1,
SPESP1, SPG21, STAT1, STAT2, SYNPO2, TFF2, TFIP11, TFPI2, TIPIN, TM6SF2, TMCO4, TMEM123, TMEM242, TMEM71, TMEM87A, TPP2, TPR, TPSG1, TRMT10B, TSC22D3, TSLP, TSSK3, TUBB2B, TWF2, TXNDC5,
UHMK1, VIM, VSNL1, WRN, XIRP1, XRCC1, ZFP62, ZFYVE21, ZMYND8, ZNF706

Study: GDS3473
Link: http://www.ncbi.nlm.nih.gov/geo/query/acc.cgi?acc=GDS3473
